Organism: Homo sapiens
Source: Enrichr library LINCS L1000 Chem Pert
Set type: genes differentially expressed after treatment with a drug or compound
Resource: https://clue.io/

Up-regulated or higher (35):
DICER1, HCG4B, ZNF586, MNAT1, MELK, IGHM, PSMA2, CRTAP, CCDC144A, GDI2, PLS1, AGRN, BSPRY, NREP, FRS3, CNTN1, ENSA, ZZZ3, EPN2, AMOT, AIF1, POLG2, CCL25, CORO1A, BBLN,
EML3, HSPH1, ATG4B, PTK2B, CENPM, ATP11B, ZZEF1, HSP90B1, IGFBP1, CHST5

Down-regulated or lower (12):
- CARMIL1 (capping protein regulator and myosin 1 linker 1)
- RNMT (RNA guanine-7 methyltransferase)
- BHMT2 (betaine--homocysteine S-methyltransferase 2)
- PPP1R7 (protein phosphatase 1 regulatory subunit 7)
- DNTTIP2 (deoxynucleotidyltransferase terminal interacting protein 2)
- CDC40 (cell division cycle 40)
- APRT (adenine phosphoribosyltransferase)
- EHMT1 (euchromatic histone lysine methyltransferase 1)
- PSMB10 (proteasome 20S subunit beta 10)
- CCL5 (C-C motif chemokine ligand 5)
- APPBP2 (amyloid beta precursor protein binding protein 2)
- ARHGAP26 (Rho GTPase activating protein 26)

Set: CPC009 A375 6H-geldanamycin-10.0
